Organism: Homo sapiens
Source: Harmonizome dataset GEO Signatures of Differentially Expressed Genes for Viral Infections
Set type: virus perturbation
Association: gene-virus associations by differential expression of gene following viral infection
Measurement: gene expression by microarray

Increased expression (315):
BCL7A, TRAFD1, GOT1, RPS12, CNOT12, CXCL10, BACC1, ATP6V1F, SHMT1, SELENOW, DYNLRB1, RPS13, NDUFAF8, TXNDC17, KRTCAP2, NBAS, RPS10, PIGX, ERGIC1, DBI, IPO4, GBA1, SLC35F1, NTF3, PDE10A,
RPL22, RPS7, COMMD10, LIPE, TRAPPC2L, SLC25A4, KEAP1, PARP9, NME2, SZRD1, DDX21, EIF4H, GMPPA, PLEKHJ1, RPL27A, MOV10, TMEM126A, LMF1, POLR3C, SERHL2, NECAB3, PCCA, SURF1, CHPF2, TMEM192,
SCAND1, ZNF787, TM9SF4, OAS1, MMAB, RIPOR3, HSBP1, AP4S1, IFIH1, RPS23, NAXE, RPS26, CP, TUBB6, FADD, ANKRD29, SEC23B, MPDU1, EXOC1, IFIT2, HMOX2, TLCD3B, CAPSL, P2RX4, TPM3,
IFI44, RPS5, NAMPT, CCDC107, PRDX1, ADPRH, RPL38, RELL2, SCRT2, APOOL, EIF2B5, COPB2, AIDA, GTF3A, ITGB3BP, IL15, MIEN1, HADHB, GPR108, PHGDH, OASL, ATP5MC2, BBLN, MFSD2A, RPL11,
DTNBP1, RUNDC1, TPST1, MCTS1, ENOPH1, OGG1, RPS14, PRELID1, RNF115, SIRT4, USP18, SIRT2, C16orf89, ACOT7, MLYCD, RAB7A, SLC29A2, TREX1, CASP9, ST6GALNAC4, MRPL19, FAM131B, EHD1, GAPDH, CCDC12,
RAF1, ILF3, CSF1, ARPC5, ALDOA, DCUN1D5, IL1RN, LOXL1, COX5A, DNAAF4, POLR3D, LBX2, ARHGAP31, FSD1, RIMBP2, SPRYD3, PSMA2, MED10, SUMO3, ARL1, PSMG4, B3GNT6, PICK1, RHBDD2, MTX3,
CYB5B, CREB3, SMYD5, TRPT1, SLC25A29, YWHAE, BRK1, NOSIP, ADH5, GLMP, GOLGB1, FBXW9, PARL, LIX1, DDX49, ERP29, UBR5, LENG1, RRP36, MRPL4, CD2BP2, UBE2E1, ZNF316, PHF19, NIPSNAP2,
ZNF627, EDF1, RRP1B, YES1, PPP5C, MSRB3, KLC1, TOMM7, ADARB2, APBA3, RNF114, XAF1, TCTA, RPL27, FLRT1, SHOX2, SUGP1, SPACA9, MXRA8, SYS1, GRIN2C, CWC15, CCDC86, PSMA4, TTI2,
CDK5RAP3, ZFPL1, ZNF593, COX15, MFN2, PFDN5, PPP4C, CER1, RD3, MPV17, GBP6, DDT, ITPKC, UQCRQ, PDCL3, WDR36, ZNFX1, GBP7, FKRP, PPIF, AIF1, SPSB2, LDHA, L3MBTL2, TSPAN11,
NR1D1, DHX40, TBC1D20, RAB2A, C19orf12, TRMT61A, SUCLG1, GALNT3, ATG7, XAB2, NOAZFP, NDUFA6, GPR63, CHST14, TOP1MT, UTP14A, ZDHHC4, LLPH, PFKP, CMC1, MANBAL, CRABP1, ZNF385B, SDR39U1, MVP,
RHOC, TXN, FAM110A, PGS1, FAT4, KAT2A, SIN3A, SYNGR4, SND1, BCAN, SSU72, PPFIBP1, EHD4, NDUFA7, HJV, OTP, ADAT3, IFI35, SLC38A10, OAS2, MTNAP1, PREB, RNF220, NDUFB5, AP1G1,
EDEM2, ARMC10, EIF1AX, TTC21A, SEC61A1, SLC26A4, ARL2BP, FUNDC1, LZIC, TRIP10, SLC25A26, NOP16, PDCD2L, P2RX3, DNAJC17, TMEM144, ZBTB17, RRP7A, ZBTB48, ANKFY1, RBM42, TSACC, TRIR, GCAT, DLX6,
HCFC1R1, SLC45A2, POU4F2, EPCIP, NDUFA13, C1orf53, WWOX, LARGE2, CHIC1, TXNDC9, PLXNA1, PSMB6, TSR1, EMX1, DSP

Decreased expression (309):
OAZ1, KRT84, GJA8, MARK1, LGR4, ITGB6, CILK1, ARID2, DEPTOR, LHFPL4, C2CD2, SPON2, CCDC68, CAST, NRL, CLDN7, ALPG, TGFBR3, SLC38A9, HIF3A, SOX7, CFAP126, AXIN2, SCN8A, C3orf62,
LPCAT1, SYN2, B4GALNT2, MAGEA11, GAD2, AQP6, CRAMP1, UPK1B, NXNL2, APBB2, CYP2C8, FGFR1OP2, ART3, CA8, MPP3, KYAT1, LBR, PPP1CB, DPPA2, GABRA3, AQP3, CNTD1, ACADM, OPN1LW, SLC18A1,
ZW10, DLX3, MB21D2, LRATD1, PLXNB3, CPA4, GABRG3, WDR44, ERC1, WWC1, SHISA3, USHBP1, EIF4G2, ENHO, DAAM2, IL36B, RPS27A, PLB1, DNAAF11, PNPLA8, C6orf141, RPLP0, EGFR, DDAH1, COL1A1,
CUL4A, EFNA3, NTRK3, HACE1, LMBR1, SETD3, SPATA17, TIMP3, CD36, YY1, MFAP1, CRYGS, CXXC4, UBP1, SLC25A37, HNF4A, DNM1, EBF2, CYP1A2, INSYN2B, NINL, SLC26A5, EEF1A1, KCND2, PCSK2,
IL1R1, FGF12, PAQR8, GRK1, ADRA2B, TCF21, LPIN3, AQP4, ABCA9, UNC13C, TGFB2, ADGRA3, PRDM8, PRR22, HSPB7, GOLGA7, MLLT10, ING1, AGR2, FGF20, RAB3C, OR2S2, PRLR, SORBS1, NHLH1,
NALCN, CA10, ONECUT1, SLC30A9, CYP24A1, SYNGR3, SMARCA5, CAMSAP3, FAM163A, TUB, USP19, PAIP2, CGREF1, TMTC1, VEGFD, NOVA2, DPP10, MYLK3, CLMN, DNTTIP1, RIPOR1, ARHGAP6, TRIML1, DCAF6, COL12A1,
KY, EPHB1, TMEM169, PNCK, HAND2, CXADR, TTC36, MACO1, GSDMC, SMC6, CRHBP, KRT6B, SLC7A4, CDRT4, NTRK1, HBZ, FAM117A, RORB, AUTS2, AGTPBP1, SERPINA7, TTC9B, KRT76, NMU, TACC1,
MOBP, PRR18, EDIL3, SERINC3, ARMC8, GRIN2A, SLC22A8, SYT4, CLCA1, PPP2CA, AP1B1, MARK3, MINDY2, ACSS1, DMRT3, TTL, PLK5, KLHDC2, TMC2, TMEM88, TENM1, SLC16A1, KCTD3, SDC2, WAC,
PRX, EHF, GABRA5, PTPRA, H2BC10, SSPOP, NEGR1, NACC2, DISP2, ROS1, SEMA5A, TRPM5, SPP2, PRRT3, KIAA0408, GJB3, HNRNPM, FN3KRP, TET1, KIDINS220, PLCD1, SH2D4B, WDR45, CAMSAP1, PHF3,
GUCY1A1, FXYD1, RASSF8, AKAP7, EBF3, IBSP, LRRC69, HOXB7, SLC14A2, GATA5, TMEM121B, ZDHHC15, LMLN, NAP1L4, SOX4, ABCC2, NLGN2, KIF5C, PTCH1, NKX6-1, STXBP6, SLC7A10, CNTN1, LGI3, MIER1,
TEX13B, USP7, RBFOX1, RBM24, SH3RF3, PBRM1, SEL1L3, HYDIN, UBXN10, DGKB, CAVIN4, SLC25A34, TLL2, SLC26A1, SCUBE3, HOMER2, TFCP2L1, SCN2A, DYSF, PRKCZ, ADHFE1, PARD3, TSPAN13, FUT8, GUCY2C,
FRAT2, USP32, PDGFRB, CRPPA, UBE2K, CAT, TMEM204, NSG1, DUSP9, G6PC1, CDKL2, GDAP1, CYP4F8, MTMR7, ABHD16A, TMEM231, PLEKHA7, PTGFR, TRIM23, EED, SOX21, SHE, TMC5, ANKRD13C, ATG4A,
KRT24, BNIP3L, SORBS2, FHIP1B, LUC7L2, STAG1, TMOD1, PRKG1, LAMA5

Gene list: Ebolavirus(EBOV)_5day_Splenocytes_19683682_GSE17509
Study: GSE17509
Link: http://www.ncbi.nlm.nih.gov/geo/query/acc.cgi?acc=GSE17509
